Set: BRD-K28907958_-666_A375_6.0_h_11.1_um
Species: Homo sapiens
Database: Harmonizome dataset LINCS L1000 CMAP Signatures of Differentially Expressed Genes for Small Molecules
Set type: small molecule perturbation
Association: gene-small molecule associations by differential expression of gene following small molecule perturbation
Measurement: gene expression by L1000 assay

Increased expression (134):
- UPP1 (uridine phosphorylase 1)
- IER5 (immediate early response 5)
- BCL2A1 (BCL2 related protein A1)
- HSPA6 (heat shock protein family A (Hsp70) member 6)
- NINJ1 (ninjurin 1)
- KRT14 (keratin 14)
- LDLR (low density lipoprotein receptor)
- MYC (MYC proto-oncogene, bHLH transcription factor)
- RCAN1 (regulator of calcineurin 1)
- DNAJB1 (DnaJ heat shock protein family (Hsp40) member B1)
- ATF3 (activating transcription factor 3)
- DEPP1 (DEPP autophagy regulator 1)
- MAP1LC3B (microtubule associated protein 1 light chain 3 beta)
- LIF (LIF interleukin 6 family cytokine)
- BMP2 (bone morphogenetic protein 2)
- COL14A1 (collagen type XIV alpha 1 chain)
- DLX2 (distal-less homeobox 2)
- IGFBP5 (insulin like growth factor binding protein 5)
- KLF2 (KLF transcription factor 2)
- RFTN1 (raftlin, lipid raft linker 1)
- SRSF7 (serine and arginine rich splicing factor 7)
- JUNB (JunB proto-oncogene, AP-1 transcription factor subunit)
- DDIT3 (DNA damage inducible transcript 3)
- KDM6B (lysine demethylase 6B)
- BIRC3 (baculoviral IAP repeat containing 3)
- INSIG1 (insulin induced gene 1)
- FOS (Fos proto-oncogene, AP-1 transcription factor subunit)
- EFNA1 (ephrin A1)
- KLF6 (KLF transcription factor 6)
- CD83 (CD83 molecule)
- PTGS2 (prostaglandin-endoperoxide synthase 2)
- HMGCS1 (3-hydroxy-3-methylglutaryl-CoA synthase 1)
- EGR3 (early growth response 3)
- RELB (RELB proto-oncogene, NF-kB subunit)
- PTN (pleiotrophin)
- TNFRSF10B (TNF receptor superfamily member 10b)
- NR4A2 (nuclear receptor subfamily 4 group A member 2)
- CCL20 (C-C motif chemokine ligand 20)
- NEFL (neurofilament light chain)
- SESN1 (sestrin 1)
- CDKN2AIP (CDKN2A interacting protein)
- PIGA (phosphatidylinositol glycan anchor biosynthesis class A)
- FHL2 (four and a half LIM domains 2)
- DDB2 (damage specific DNA binding protein 2)
- PMAIP1 (phorbol-12-myristate-13-acetate-induced protein 1)
- GDF15 (growth differentiation factor 15)
- TAGLN2 (transgelin 2)
- PTX3 (pentraxin 3)
- CCL4 (C-C motif chemokine ligand 4)
- CXCL3 (C-X-C motif chemokine ligand 3)
- TNFAIP3 (TNF alpha induced protein 3)
- SDC4 (syndecan 4)
- SLC2A6 (solute carrier family 2 member 6)
- CH25H (cholesterol 25-hydroxylase)
- CHIC2 (cysteine rich hydrophobic domain 2)
- NAMPT (nicotinamide phosphoribosyltransferase)
- SCGB2A2 (secretoglobin family 2A member 2)
- CD69 (CD69 molecule)
- EGR2 (early growth response 2)
- BRD2 (bromodomain containing 2)
- CCL2 (C-C motif chemokine ligand 2)
- DUSP1 (dual specificity phosphatase 1)
- IER3 (immediate early response 3)
- MIR22HG (MIR22 host gene)
- RNF19B (ring finger protein 19B)
- IFRD1 (interferon related developmental regulator 1)
- IER2 (immediate early response 2)
- RGS16 (regulator of G protein signaling 16)
- NDRG1 (N-myc downstream regulated 1)
- DNAJB9 (DnaJ heat shock protein family (Hsp40) member B9)
- PPIF (peptidylprolyl isomerase F)
- ICAM1 (intercellular adhesion molecule 1)
- EFNB2 (ephrin B2)
- PPP1R15A (protein phosphatase 1 regulatory subunit 15A)
- SOD2 (superoxide dismutase 2)
- DCN (decorin)
- KDM3A (lysine demethylase 3A)
- CXCL2 (C-X-C motif chemokine ligand 2)
- BHLHE40 (basic helix-loop-helix family member e40)
- TRIB1 (tribbles pseudokinase 1)
- RND3 (Rho family GTPase 3)
- EGR1 (early growth response 1)
- VCAM1 (vascular cell adhesion molecule 1)
- KLF4 (KLF transcription factor 4)
- CCN2 (cellular communication network factor 2)
- ETS1 (ETS proto-oncogene 1, transcription factor)
- 1060P11.3
- JUN (Jun proto-oncogene, AP-1 transcription factor subunit)
- NUP58 (nucleoporin 58)
- PIM1 (Pim-1 proto-oncogene, serine/threonine kinase)
- MAFF (MAF bZIP transcription factor F)
- ATF4 (activating transcription factor 4)
- ZFP36 (ZFP36 zinc finger CCCH-type)
- GADD45A (growth arrest and DNA damage inducible alpha)
- TUFT1 (tuftelin 1)
- GEM (GTP binding protein overexpressed in skeletal muscle)
- RRP12 (ribosomal RNA processing 12 homolog)
- ANK2 (ankyrin 2)
- SLC19A2 (solute carrier family 19 member 2)
- NEAT1 (nuclear paraspeckle assembly transcript 1)
- ARHGEF2 (Rho/Rac guanine nucleotide exchange factor 2)
- SELE (selectin E)
- CLEC2B (C-type lectin domain family 2 member B)
- CCN1 (cellular communication network factor 1)
- CCNL1 (cyclin L1)
- NFKBIA (NFKB inhibitor alpha)
- NAV2 (neuron navigator 2)
- IL32 (interleukin 32)
- CD55 (CD55 molecule (Cromer blood group))
- IL6 (interleukin 6)
- IRF1 (interferon regulatory factor 1)
- PDGFA (platelet derived growth factor subunit A)
- NR4A3 (nuclear receptor subfamily 4 group A member 3)
- C7 (complement C7)
- ARHGAP29 (Rho GTPase activating protein 29)
- TXNL4B (thioredoxin like 4B)
- NR4A1 (nuclear receptor subfamily 4 group A member 1)
- DLC1 (DLC1 Rho GTPase activating protein)
- JUND (JunD proto-oncogene, AP-1 transcription factor subunit)
- BTG2 (BTG anti-proliferation factor 2)
- FAS (Fas cell surface death receptor)
- ZC3H12A (zinc finger CCCH-type containing 12A)
- PTGER4 (prostaglandin E receptor 4)
- CDKN1A (cyclin dependent kinase inhibitor 1A)
- KLHL21 (kelch like family member 21)
- FOSB (FosB proto-oncogene, AP-1 transcription factor subunit)
- SOCS2 (suppressor of cytokine signaling 2)
- RHOB (ras homolog family member B)
- TIPARP (TCDD inducible poly(ADP-ribose) polymerase)
- ZFAND5 (zinc finger AN1-type containing 5)
- GADD45B (growth arrest and DNA damage inducible beta)
- CXCL8 (C-X-C motif chemokine ligand 8)
- SAMD4A (sterile alpha motif domain containing 4A)
- MCL1 (MCL1 apoptosis regulator, BCL2 family member)

Decreased expression (32):
AKR1C1, AKR1C2, AKR1C3, ASPM, AURKA, AUTS2, B3GNT1, CA12, CCNA2, CCND1, CCNF, CDCA3, CDK1, CENPA, CENPF, DBN1, DEFB1, DLGAP5, HPGD, ICMT, KIF18B, KRT18, LBR, LMNB1, NETO2,
NME4, NTS, PBK, PFN2, PLK1, PRSS23, TUSC3
